Gene set: Erythromycin-1500 mg/kg in CMC-Rat-Kidney-3d
Species: Rattus norvegicus
Database: Enrichr library DrugMatrix
Set type: genes differentially expressed in rat or human cells and tissues after a compound
Resource: https://ntp.niehs.nih.gov/drugmatrix/

Up-regulated or higher (279):
Ndel1, Xylb, Grhpr, Slc4a4, Slc3a1, Krt7, Rnf5, Prph, Asic3, Glmp, Glyatl2, Rps3a, Fmo1, Podxl, Arl8a, Slc22a18, Junb, Egr1, Mtdh, Sult1c2a, Adamts1, Nudt16l1, Rab11fip3, Add3, Ammecr1l,
Lhpp, Bex3, UGT1A6, Baat, Sdhb, Perp, Hand1, Glod5, Thada, Nat8f3, Plpp3, Mrps5, Banf1, Cubn, Nr2f2, Med1, Rhoc, Sert1, Nlgn2, Tsc22d4, Btg2, Retsat, Pecr, Lyplal1, Csde1,
Tpt1, Cnpy3, Hspa5, Dpp7, Hcfc1r1, Kctd6, Klf4, Cxxc5, Id3, Sat2, Brd2, Uso1, Cndp1, Depp1, Clcn1, Uap1l1, Atp5f1c, Gtf2h5, Ldhb, Gadd45a, Hpn, Mpp1, Inhbe, Sgta, Btf3,
Hexa, Pyroxd2, Pts, Fcgrt, Wls, Abca2, Cideb, Lrp6, Ddx6, Rdh16, C18h18orf32, Uhrf2, Esd, Zfp36l1, Fth1, Pah, Furin, Selenop, Park7, Ube2j2, Dus1l, Ephx2, Mtarc2, Anpep, Anapc2,
Espn, Akr1a1, Acaa2, Tmem252, Gstt3, Exosc5, Ndufa3, Cdc42, Slc7a7, Dram2, Arid2, Fos, Phb2, Zfyve21, Atp6v1a, Lad1, Gdf15, Gpx3, Abcc4, Mif, Slc22a1, Rgs2, Prss8, Eps8, Id2,
Gclc, Pck1, Lrp2, Abhd14b, Rps17, Ccnt2, Chd4, Auh, Bach1, Pacc1, Txnip, Atp6v1c2, Slc6a8, Dusp2, Kgd4, Adipor2, Isg20l1, Popdc2, Mmp2, Scrn2, Plac8, Dao, Sptbn1, Hrg, Acsm2,
Mllt6, Creg1, Atp6v0b, C13h1orf115, Snw1, Sf3b2, Hao2, Cpne3, Calm3, Ugdh, Slc6a18, Kti12, Coprs, Nptxr, Gnb1, Tns1, Slc37a4, Tacr1, Ptpa, Emc3, Odc1, Araf, Mrpl15, HIST1H4B, Scn4a,
Kcna2, Ctsd, Sypl1, Wbp2, Trappc1, Nlrp6, Slc27a2, Id1, Atf3, Fn3k, Crb3, PTHR1, Chst10, Galnt2, Pkd2, Ypel3, Etfb, Acaa1b, Snx3, Marchf6, Jun, Klf6, Igfbp3, Ptprj, Mbtps1,
Slc17a5, Maf1, Tmem205, Atp5mc3, Oplah, Slc25a30, Zfp36l2, Rai14, Palm2akap2, G0s2, Ptcd3, Ctsl, Ipmk, Hspa8, Cyp2e1, Nr1h4, Zfp36, Pbld1, Adprs, Wdr83os, Nme3, Eci3, Bpnt1, Cnot8, Mrps33,
Pias1, Dgkg, Prodh2, Psmd11, Mrps25, Pcsk7, Dhtkd1, Gdi2, Folr1, Ankrd46, Cisd1, Adora3, Fhl2, Ppp4r3a, Fuca1, Dapk1, Apoe, Lamp1, Cpt1a, Lamp2, Thnsl2, Prkra, Msrb1, Cpq, Kmo,
Ddc, Slc7a9, Maf, Ctdsp1, Slpi, Tmt1a, Eef1b2, Mag, Lrpap1, Gsta2, Srrm1, Glul, Grn, LOC682217, Mgll, Src, Cmbl, Khk, Adh1c, Bdh2, Ciapin1, Prelid1, Slc25a45, Rab29, Vps51,
Bsg, Hmga2, Pgap6, Coa5

Down-regulated or lower (321):
Aadat, Acadl, Acadm, Acads, Ackr3, Acsl4, Adam15, Adi1, Adss2, Ahcy, Aif1, Ak2, Ak3, Ak4, Akr1b1, Akr7a3, Alas2, Aldh6a1, Anapc5, Ankrd13c, Anxa1, Anxa5, Ap2m1, Apcs, Apoo,
Arf4, Arl2bp, Arl6ip5, Aspa, Aspg, Atp1b1, Atp1b3, Atp5f1a, Atp5mc1, Atp5pb, Atp5po, Atp6ap2, Bend5, Bkgd, Bmal1, Bri3, Bzw1, C13h1orf116, C1qb, C1qc, Calb1, Calm2, Canx, Cavin1, Ccdc47,
Ccni, Cd48, Cd74, Cdc50a, Cdo1, Ces1c, Cib1, Clcnka, Clns1a, Clpx, Cltrn, Col18a1, Col4a1, Col6a3, Comt, Cops2, Copz1, Cox19, Cox5a, Cox7a2l, Cox7b, Crym, Cryz, Cs, Csrp1,
Ctbp1, Ctnnal1, Ctsh, Ctss, Cx3cl1, Cxcl10, Cyb5b, Cycs, Cyp2c11, Cyp4a8, Dcn, Ddit4l, Defb1, Degs1, Dhrs1, Dio1, Dohh, Dpp4, Dstn, Dusp7, Dynll1, Echdc1, Echs1, Efr3a, Egf,
Ei24, Eif4g2, Eif5, Emc10, Enpep, Epcam, Ermp1, Ezr, Fahd2a, Fam20c, Fcgr3a, Fhl1, Flna, Fmo3, Fxyd2, Gadd45gip1, Gatm, Gbe1, Gc, Gclm, Gpm6a, Grem1, Gstp1, H1f0, Hibadh,
Hmgn3, Hsbp1, Hsd11b2, Hspe1, Ibsp, Idh3g, Igfbp5, Immt, Irf7, Isca1, Isoc2b, Isyna1, Itgb1, Itm2c, Ivd, Ivns1abp, Kdelr1, Kifc1, Klc1, Pnp, Lactb2, Laptm4b, Ldha, Ldhal1, Lgals3bp,
Lmbrd1, LOC100910973, LOC103690178, LOC302085, LOC690109, Lyz2, Macroh2a1, Mal2, Mccc1, Mdh2, Me1, Micos10, Mpc1, Mpnd, Mrfap1, Mrpl16, Mrpl17, Mrpl28, Mrps7, Msl3, Msmo1, Mtmr6, Mtus1, Nap1l4, Ndrg1,
Ndufa10l1, Ndufa5, Ndufb10, Ndufb7, Ndufv2, Nedd8, Nek7, Nfe2l2, Nid2, Nit1, Nit2, Nme2, Nomo1, Npc2, Nr0b2, Nudt4, Ola1, Ostf1, Pcca, Pccb, Pcolce, Pdia3, Pdrg1, Pgam1, Pgk1,
Pgrmc1, Pitpnb, Pklr, Plekhb2, Plod2, Pmpca, Pnrc2, Polr2f, Ppfia4, Ppp1cb, Ppp1r1a, Prdx1, Prdx2, Psma4, Psma5, Psma6, Psmb3, Psmc1, Psme1, Psme2, Psmg1, Ptger3, Ptpn18, Pttg1ip, Rab17,
Rack1, Ran, Ranbp1, Rbp1, RGD1561181, RGD1565157, Rhcg, Rheb, Rhoa, Rida, Rpl10, Rpl10a, Rpl23, Rpl29, Rpl39, Rpl6, Rps11, Rps15, Rps19, Rps20, Rps6, Rpsa, S100a16, S100a4, Sae1,
Samm50, Scp2, Sdcbp, Septin4, Serp1, Serping1, Sesn1, Shisa5, Skap2, Slc19a1, Slc22a12, Slc22a2, Slc25a3, Slc31a2, Slc6a12, Slc7a12, Slco1a1, Sod2, Sostdc1, Sparc, Spp1, Spp2, Stmn1, Stt3b, Stx7,
Sub1, Sult1a1, Sumo3, Swi5, Tagln, Tagln2, Tbca, Tcp1, Tff3, Tgm2, Thap4, Timm13, Timm8a1, Tmed10, Tmed2, Tmed7, Tmed9, Tmem223, Tmem65, Tmpo, Tnc, Tpm4, Tram1, Trir, Tspan12,
Tuba1b, Tubb4b, Tubb5, Txn1, Uba2, Ube2z, Ubqln1, Uck1, Ugp2, Umod, Upb1, Uqcrc2, Uqcrh, Urod, Vdac2, Vdac3, Vim, Wdr13, Wfdc2, Yaf2, Yipf5
